Gene set: PRNP
Species: Homo sapiens
Database: Harmonizome dataset CM4AI KOLF21J CRISPRi Gene Perturbation Atlas
Description: prion protein. The protein encoded by this gene is a membrane glycosylphosphatidylinositol-anchored glycoprotein that tends to aggregate into rod-like structures. The encoded protein contains a highly unstable region of five tandem octapeptide repeats. This gene is found on chromosome 20, approximately 20 kbp upstream of a gene which encodes a biochemically and structurally similar protein to the one encoded by this gene. Mutations in the repeat region as well as elsewhere in this gene have been associated with Creutzfeldt-Jakob disease, fatal familial insomnia, Gerstmann-Straussler disease, Huntington disease-like 1, and kuru. An overlapping open reading frame has been found for this gene that encodes a smaller, structurally unrelated protein, AltPrp. Alternative splicing results in multiple transcript variants. [provided by RefSeq, Nov 2014] (NCBI Entrez Gene Database, 5621)
Set type: gene perturbation
Association: gene-gene perturbation associations by differential expression of gene A following perturbation of gene B
Measurement: gene expression by RNA-seq

Increased expression (255):
PTPRH NR1H4 CARD18 SLC5A9 SLC26A1 ADGRE1 DUXB BTN1A1 PDYN BTLA TM4SF1 HORMAD1 CHADL SPOCK2 NAPSA PTPRC NKX2-6 SLFN14 SECTM1 TBX20 TBX21 ZNF98 SCARA5 RHOXF2B ENPP6
SPANXB1 CNTNAP4 CCNB3 S100A5 IL2RA PTGS1 MYO16 LGALS4 MYO1G OR4D9 HMX2 MYL7 CDRT15 NWD2 GNG13 FABP12 KCNE1 DUSP10 TKTL1 OLIG1 NOL3 TUBB8 MUSK SPINT3 GCKR
RAPSN ADAMTSL5 RGPD3 SLC10A4 DMP1 OR1R1 FKBP6 LTB4R2 ADGRG3 CXCL13 BNC1 SPRR2A ABCC12 IFIT1B WDR64 VSIG8 ZNF705D ALDOB H1-6 VSIR SPMIP9 THSD8 DEFB109B MUCL3 CFAP299
SPDYE9 CBLIF MATCAP2 CCN6 TOMT ANGPTL8 OR7D2 SYT15 C1QTNF7 SLAMF6 MYH13 ADGRG1 SIM2 MSX1 CATSPER3 SCN10A AXDND1 TSGA10IP TNFRSF18 OR2L2 PRR4 CCR8 PRG4 ACE2 ABCB11
FGFBP1 STARD6 IL1R1 PGA5 ALG10B SAA1 CELA2A MS4A13 CFAP99 EPO TBX1 CHRNA6 ZFP92 APOB VAX2 LRRK2 IL11 ALOXE3 GFI1B SMIM22 CPZ MOS PRR15L NTSR1 DNAJC22
SPTBN5 DMTN FCN3 ANKRD55 BEAN1 MYF5 AKR1B15 CDHR4 TTBK1 SCML4 RNASE11 PRM1 PCDHGA2 EMP1 ADAM2 SULT2A1 GLOD5 ANKRD61 RSAD2 RASGRP3 POF1B ITGAL RAD51AP2 GPR12 GRK1
THTPA AQP7 PSKH2 ORM2 IRX5 KCNA1 PPP1R3C PF4V1 GBX2 OTP ANXA1 LKAAEAR1 ANXA8 SHBG ITGAM GCNT3 TMEM215 ART1 MEIOB CEACAM20 ASCL5 IFNK APOA1 PLA2G2D GFY
DAND5 PATE2 MLC1 OR6J1 CLCA4 APOL3 KLHDC1 KCNH3 TSKS DHRS2 NAT2 INPP1 CA8 CORIN IL17D RAB39B MYO3B MLX ATG4A PRKAA1 TPM3 DNAI2 PACS2 PTCD1 C8orf88
SMPD2 ACOXL HPS4 ZNF510 TAF8 ERLIN2 TASOR2 PCDH7 WDR72 FAM186A CREG2 POLA1 TRAF3IP3 TOP1 TMEM114 GNG2 PPM1A C1QBP MFAP3 MPC2 TTF1 OCA2 SNRPG FADS6 DCAF12L2
ACKR3 SULT1C2 IRX3 CBY3 PKP3 B3GALT2 OR2AG2 OR2A7 PCDH19 FPGT SERP1 DEUP1 PNN MOSPD3 ZNF620 TRMT1 GARNL3 ARHGEF9 MRPL19 CSTF3 ATP6V0E1 METTL2B NOP10 BAK1 UBR2
AACS APPL2 HNRNPM HAVCR2 TMEM245

Decreased expression (100):
CSGALNACT1, SHE, LARP4, FBXO24, SLC22A9, PFKFB1, R3HDML, B3GNT9, NTNG2, TGM2, SLC8A3, LAMP3, MT1M, C8orf76, DPPA3, TUBA4B, SPAG4, C3, SCIMP, REC114, FAM43B, SERTAD4, PTGR3, CD6, PTX3,
BMP8A, UNC45B, PRAM1, CCDC170, NUTM1, AMH, SFRP4, CD52, TFAP2E, STK11IP, CBX4, SSC5D, ZMYND15, MAMLD1, FAM78A, ZNF223, SCRN3, C4orf51, EPSTI1, ATP5MF, PIGO, GALK1, TTLL5, PSEN2, C1QTNF3,
SLC13A5, IFITM2, CD83, YME1L1, TRIM47, NAPA, GAS2, N4BP2L2, FKBPL, RBFOX2, C19orf84, CHIC1, LCOR, TMOD2, FNDC4, CYREN, TBL2, MTCL2, PHLDA1, USP24, SLC2A3, SNX1, ZNF428, DRG2, EFCAB6,
PNPT1, PABIR1, EIF2AK2, CTTN, GPR78, PP2D1, FOXL2, SULF2, GPR156, TIGD6, AHNAK, ANKRD27, ZNF513, KLHL22, BUB1B-PAK6, EGFLAM, ZBTB40, ETAA1, CHRNA3, ABHD6, LZIC, POLR3H, CAD, RAPH1, DOC2B
